METAP1
Homo sapiens, Harmonizome dataset LINCS L1000 CMAP CRISPR Knockout Consensus Signatures

methionyl aminopeptidase 1.  (NCBI Entrez Gene Database, 23173)

Link: https://ncbi.nlm.nih.gov/gene/23173
Set type: gene perturbation
Association: gene-gene associations by differential expression of gene A following perturbation of gene B
Measurement: gene expression by L1000 assay

Increased expression (249):
NEAT1, PLBD1, MAGEA3, SERPINA1, DNAJC12, CXADR, TM4SF1, ADAM10, PLAT, SPINK1, CYP4B1, GBP2, MARCHF6, DNM1L, BAX, CSRP3, S100A2, CFB, QPCT, ANKRD10, GOLT1B, PEG10, CAST, FGFR3, LRRC15,
TNS3, SFRP4, S100A10, ADGRG6, PAK1, CXCL10, DSTN, ASNS, FGG, KLK5, ALB, COL4A5, YAP1, FLNA, ALOX5AP, RAD23B, DKK3, ATP11B, CHI3L1, CES1, CRISP3, GBP1, KRT17, AGR2, DNAJA3,
MAST4, ANXA5, RNF128, PAWR, RFX5, G6PD, LRP5, CLDN1, AP1S1, MARCKS, ASPN, PMM2, GATM, TNFSF4, ALDH3A2, MAP4K4, SLPI, PDZK1IP1, FN1, POSTN, SGCB, MTCL1, MAFB, PHLDA2, BACE2,
GAL, PECR, CTNNAL1, TMEM158, SPR, ABHD4, LYPD1, HAL, XIC, MAGEA11, ENC1, GSAP, STK26, PLEKHB1, KRT10, LAPTM4B, COL10A1, IFI6, SERPINA5, GULP1, KRT18, FUT8, ACTN4, CTTN, ARHGDIB,
GGH, ARF3, SERPINH1, ANK3, DMAC2L, KRT23, COCH, PKM, ATF7IP, EGFL6, TMSB15A, TACSTD2, FRY, SPTSSA, HSPA6, ORM1, LRPAP1, PFN2, SYNCRIP, PLS3, PERP, RAB31, MAGEA12, PIP5K1A, MAGEA1,
CADM1, CXCL9, SGCE, IRS2, PGC, SLC7A7, DCT, SNX10, SEC61B, JCHAIN, PIR, MMP1, AFP, APOH, PDIA3, SINHCAF, ALOX5, SNX7, RAB38, CDC42, EIF2S3, KRT1, PDGFRL, CTSV, UTRN,
MMP11, RPS6KA3, COL4A6, FGA, S100P, TRAM1, PRKCZ, ITGAM, GCH1, REC8, ATXN1, ETNK1, TBCB, NFE2L3, WDR1, FAR2, ABCC4, FST, MYH9, FKBP10, SLC12A2, STX3, CXCR4, GTF2I, ITGA6,
CERK, COL9A3, L1CAM, NUCB2, CKAP4, TYRP1, APOB, MYO5A, GPC3, DCUN1D4, GPI, ACOT9, PLXNC1, RTL8C, BIRC2, CTSC, SOX9, ENO1, YME1L1, CD9, FCGBP, MAN1C1, AHNAK2, QPRT, LYN,
CXCL8, CCDC86, JAG1, SOCS1, SLC35F2, F2R, MSRB1, ST3GAL5, ZC3H12A, CCDC92, IGF2BP3, PRKAA1, TOX3, SOAT1, FBP1, DSC1, TRIM24, BGN, MUC5B, RRS1, GDI1, APBB2, CHKA, EML4, BTG3,
CD55, GANAB, CREBZF, CACNA1D, LGALSL, RPL10, SORT1, DIO2, COL11A1, ALDH3B2, EIF5, TMEM45A, ATP1A1, FZD3, PCNA, ROBO1, CTSK, DAP, UGGT2, EGFR, IKBKE, SSR1, NCF1C, MICAL2

Decreased expression (250):
PROM1, CXCL12, FABP4, SPARCL1, IARS2, PIP, CSRP2, CENPE, RPS4Y1, CIAPIN1, LZTFL1, C7, FHL1, G0S2, IGFBP6, MYBPC1, CFD, TARP, TXNDC9, HBB, TSC22D1, NAT1, RFC5, SUB1, CBR4,
ADH1B, EFHD1, DAAM1, TPM2, TMEM47, DSP, MYO5C, SRI, DNTT, NRIP1, ZNF395, CD36, CCP110, GYPC, IMPDH2, H1-0, ERBB4, HSD11B1, CLDN7, PAPSS2, RLIG1, CAB39, MYB, ID4, NNMT,
ALDH1A3, ACKR3, UGDH, CYP2E1, CUTC, UBE2D3, ABCA8, EIF1AY, BNIP3, UGT2B28, CCL19, MMUT, ADA, OPHN1, IL33, NCK1, DHRS3, NUPR1, LEFTY1, P2RY14, FGF13, COX7A1, SH3BGR, UBE3B, MAL,
GRSF1, ADD3, ZW10, MT1M, ADM, RHOB, NTRK2, UBE2A, ZFP36L2, ATP1A2, CLCA4, UAP1, CD200, FAS, CENPU, TMCC1, EIF5A, RPA2, HACD3, TMPRSS11E, KRCC1, EHHADH, TIMP3, MIS18A, GOLPH3L,
CHRDL1, PRDX3, IGF1, XPO1, SLC2A10, ZNF423, RBM8A, CR2, PDCD4, ADIPOQ, INSIG1, DHTKD1, MCAM, RCAN1, METTL18, H2AC8, H2AC6, COL4A1, BUB3, PXMP2, EGR1, CNPY3, SEPHS1, PDE9A, DHRS9,
TRMT1L, CLIC2, CD52, PHYH, VCAM1, IDI1, CFDP1, HMGB2, THYN1, MIA3, ARIH1, OGFOD1, CA4, MSMO1, C14orf132, PLTP, MYOT, LYVE1, COA3, ISG20, CUX2, CFH, TNNC1, CD1E, ATP2A2,
HNRNPH3, SOX17, ASPH, EXOSC9, SLCO2A1, NRN1, POLDIP2, SLC6A8, DIMT1, ACKR1, MYOM2, FGF2, HAS2, NPY1R, TBC1D16, CNTN1, SCG5, GPRC5B, TIPRL, LRIG1, SFRP1, CMAHP, RPIA, GPA33, KDM5D,
TTN, PCF11, MEG3, SHQ1, SH3YL1, RNASEH2B, LRPPRC, MAD2L1, PDE2A, NME4, PGAP3, COQ9, ZBTB18, IGFBP4, CTSW, LIPT1, SRPX, FAM107A, TTC19, KLF11, BAALC, SELL, SLF2, STMN2, SRSF6,
PTGS2, TXNL4B, ETNPPL, TIMELESS, AUTS2, HNRNPA3, SPCS3, MXI1, PPP1R1A, LANCL1, HAUS4, CRK, IFT46, STAG3, ZCCHC10, ALOX15B, TGIF1, SERHL2, NPAT, PASK, CD34, LACTB2, RBX1, ABHD10, ORC5,
URB1, MS4A4A, ADH1C, HPF1, SKP1, IDH2, ZSCAN18, FBLN5, THEMIS2, SYNC, SNAPC1, CCNB2, CYP2A6, EFEMP1, TMEM183A, DSE, CUEDC2, ACSM5, ETFDH, PYROXD1, C1QBP, PLIN1, UBE2N, DCK, COG7
